Gene list: BRD-A01759464
Species: Homo sapiens
Database: Harmonizome dataset LINCS L1000 CMAP Chemical Perturbation Consensus Signatures
Set type: small molecule perturbation
Association: gene-small molecule associations by differential expression of gene following small molecule perturbation
Measurement: gene expression by L1000 assay

Increased expression (259):
MYCNOS, ZNF79, SGCA, ELP5, VAMP5, GFER, ZBTB32, RAB30, RRP7A, CYB561D2, SMPD2, TIPIN, EYA4, H2AC14, AP4M1, BOLA1, CCDC85C, IDUA, TMED3, EFEMP1, SSTR5, P2RX2, STK16, CRADD, MRPL23,
NAGPA, ARF5, MAPK4, DIO2, CD1B, DPM2, POLR2J, HTR1D, HEMK1, ZNF428, IL9, RARRES1, RPS9, RPL13P5, HSF2BP, BBLN, CD1E, TRABD, FBXL8, NFKBIE, HDHD3, TMED9, KRT33A, HAUS7, C3orf52,
P2RX3, IL4, NUDT18, NME6, ARHGEF10, CCT8L2, AP5S1, CCL1, CDKN2A, ST6GALNAC4, TRMU, HEMK2, ZNF771, PLA2G5, NDUFAF3, ITPKA, ABHD8, GPX1, LRRFIP2, MIA, POLR2J2, CBX8, PPP4R4, SKIC8, ODAM,
ADTRP, MPV17, RFX2, MKRN3, EXOSC8, ERH, IL17RC, IGFLR1, WDR73, PRMT1, KYNU, CASZ1, BLVRB, CENPX, ZSCAN2, MXD4, CARS2, H1-0, EIF4A1, CFAP410, IGFBP3, MED31, NUTF2, CRYBB2, PRRG2,
TTC12, MOB3B, EFNA4, TRAF4, NOC4L, FER, NKX2-5, ZNF324B, OXLD1, SPAG8, PYY, MARK2, PGLS, GEMIN7, YY1, TRIM46, PRPF39, WDR25, GCAT, NUBP2, POLDIP2, COQ2, MRPS11, SWAP70, PIGB,
CHD1, ANTKMT, SAP30BP, IRF5, SFMBT1, CHPT1, SLC39A1, PPCDC, DGKQ, MCPH1, DNTT, MBL1P, ANGPT4, GTF2H4, PTK6, ICOS, CARD14, THAP7, EMC9, SHARPIN, BTNL8, DTYMK, INSL6, OR1A1, CCL27,
SNRPB, REL, RWDD2B, PEX16, RHBDD3, ZMAT5, PYCR3, LOXL3, NBR2, DUX4L8, CD151, NFKB2, PTGES, MZT2A, LSM4, GADD45GIP1, FOXC1, BPY2, PIGH, ACSBG1, PMVK, SLC1A2, ATXN2L, DHX58, CA6,
MB, PPP4C, POLM, HSD3B1, NOL12, ACOT9, TCHH, SLCO1C1, RHOC, SCAND2P, PMCH, SH3GLB2, ZNF593, PIP5K1A, TEF, PTGS2, KCNK13, IFI35, CINP, H2AC13, H4C7, RAB40AL, TYMP, TRNAU1AP, BTNL3,
AMDHD2, EDC3, DECR2, RAD51B, MRPS12, MAFK, GUCA2B, CARHSP1, AKR1C3, NR2E1, MRPL34, COQ8B, PMS2P5, DDA1, HOXD12, GUCY1B2, TACO1, HMBS, GIP, BCL7C, FABP7, SLC35F6, CIDEC, POU2F2, DCXR,
DKK1, GCNT3, PDXK, BAD, LAMTOR2, ARR3, NPY2R, THAP3, ATF4, BMAL1, CTNNB1, POMZP3, FBXO40, TBX10, COQ6, SPHK1, PDK3, CIB2, TSPAN1, UBA3, TMEM187, NPM3, TPSG1, R3HDM4, AKR1C1,
GMPPA, ACSM1, DDX51, PDIA3, OSGEP, LRCH4, LSM2, NEK3, P3H4

Decreased expression (200):
MSRA, YES1, CDK14, MYLK, AFG3L2, RGN, EHD3, LARP4, C2, MSH6, BHMT2, LASP1, DENND2D, RALBP1, OPA1, GLG1, AVL9, GTF2E2, SHANK2, ZNF24, LGMN, PIK3CG, P2RY13, ADCYAP1, KCNS3,
ESYT1, RGL1, KIF2C, MMP8, PPFIA1, GMPS, RNF4, VCL, MYO9A, CYP4A11, CIT, MCM2, KHDRBS3, CCND3, SYNRG, HSP90AB1, ZFP36, EFCAB14, OGDHL, SRPK1, SEM1, ANKS1A, HAO2, EPB41L2, CTSL,
TOP2A, OLFML3, ITGA4, GLYAT, IGF2R, RAB1B, GLS2, RAB6A, LEPROTL1, SERPINB10, PCDH17, STAT6, BAZ1B, ACO2, PDGFRA, ADGRL2, NINJ2, FGF9, TRIM44, KCNK3, DNTTIP2, ADGRA3, PARP1, APPBP2, NF1,
HOXA4, KIF3C, TENT4A, PIK3R4, MAP3K4, AGAP1, EIF4A2, CDK12, SF3B2, GSPT2, EIF4H, AUTS2, PSME3IP1, ECT2, C2orf68, DHX29, WDR77, RCOR1, NFASC, AFM, ST18, DDX5, JAK1, PABPC4, CHST4,
HADHB, GBA3, NRXN3, DHRS1, NUP153, SYNE1, GLDC, PLCB4, BHMT, TCEA2, COL6A1, MICU1, TARDBP, FEM1B, DAAM2, TBC1D4, ICMT, REN, APOF, SLC16A2, RBPJ, FAM20B, FAIM, PRKCQ, CLIC2,
DAB2, ELMO2, DNASE1L3, PPP1R10, RND3, NAV3, GPR153, VAMP1, APP, DST, EHHADH, CLEC1B, DERL1, UNC13B, DDR2, LARP4B, GSE1, THRA, BUB1B, YTHDF2, KLKB1, RTN3, CD248, DHX9, TMEM176B,
SLC22A1, MAGEF1, ENOSF1, ATP6V1B1, TLN2, TOB2, DUSP6, APOL1, ARMCX2, MASP2, CYFIP2, USO1, FLOT1, CYP2C19, MYLIP, TCL6, ATP5F1B, MTREX, ITPKB, E2F3, TRHDE, NCOA6, TUT4, JUP, ITGB7,
LDLRAP1, DDX24, KDM1A, SACM1L, C14orf132, KCTD3, PLAGL2, TP53BP2, FLII, SCGB1D2, BTN2A1, PRPSAP2, PRSS8, ZCCHC14, ZER1, CEP192, GHR, CCND1, SH3GL2, LBH, CRKL, RAB22A, PPP4R1, ATP13A3, RNMT
